Gene set: 24hr butylated hydroxyanisole
Species: Rattus norvegicus
Database: Enrichr library TG GATES 2020
Set type: genes differentially expressed in rat or human cells and tissues after a compound
Resource: https://toxico.nibiohn.go.jp/english/

Genes (1963):
E2f1, Nifk, Mzt1, Ruvbl1, Ephx1, Daam1, Ppdpf, Tomm5, Ptrh1, Zfp367, Dcakd, Mad2l1, Gpt2, Eif4b, Ccl21, B3gnt2, Dtl, Spc25, Sc5d, Wdhd1, C1h10orf143, Sema4a, Efcab7, Ssr3, Tubg1,
Rad1, Polr1c, Ivd, Prkaca, Acbd6, Acsl1, Drosha, Zfp664, Prmt3, Smarcc1, Exosc7, Gas6, Tmem252, Abhd15, Haus4, Mmp2, Kti12, Bag2, Cct5, LOC100909491, Gstcd, Sowahb, Chaf1b, Pter, Nsun2,
Smg5, Pms1, Nudcd2, C1h9orf40, Ythdf2, Rpa1, Slc2a5, Tm9sf4, Cdca2, Itgb3bp, H19, Nat10, Utp14a, Esf1, Srd5a3, Ak6, Ap1s2, Irgm2, Hat1, Fgr, Pask, Pold3, Ubxn8, Ccdc80, Slc19a2,
Ptprf, Elapor1, Pabpc4, Rac2, RT1-S3, Ptprc, Gsr, Tpm3, Il7r, Tomm20, Fbn1, Dnase1l3, Polr3d, Uba7, Adora1, Tcerg1, Clec4a3, Trpc2, Syncrip, Ctdspl2, Gstm4, Cyp2t1, Elk3, Hmgcr, TCPM1,
Cfap298, Abcb11, Phf6, Ybx3, Akap8l, Abcc3, Homer1, Arl6, S100a4, Irf6, Taf1d, Osgepl1, Cdca8, Ctnnal1, Abracl, Mnd1, Nup153, Pold1, Lysmd4, Asb5, Nup160, AK3L2-PS, Zfp770, Hace1, Bace2,
Morc3, Lrp5, Emp3, Timm9, Mt2, Plin2, Zfp496, Smc4, Galm, Fastkd2, Rbbp8, Otud6b, Qrsl1, Prim2, Pycard, E2f6, Ifrd2, Usp10, Znrf3, Zfp143, Hirip3, Nle1, Ctss, Ndufaf4, Fn3k,
Pdcd11, Ube2s, Kiaa0040, Pgp, Zranb3, Ndrg2, Ldaf1, Sema6a, Pck2, Ppan, Galnt11, Pradc1, Ulk1, Pdk4, Abcf1, Lpin1, Serpina7, Epas1, Ctdsp2, Bmp4, Dtwd1, Pot1, Sh3bgrl2, Cdca4, Rnd2,
Rpp38, MINDY4B-PS, Kxd1, Fam98b-ps1, Nolc1, Myl9, Gnai3, Trim54, Axin2, Fxn, Tmem185b, Znrf2, Ufc1, Cep290, Cpsf2, Il18bp, Hectd2, Ptbp1, Apbb3, Mrpl12, Hagh, Cenpq, Ccdc86, Mbip, Btbd2,
Gpr19, Ftcd, Utp3, Api5, Trim5, Zfp275, Cenpk, Fut1, Klhdc8a, Fam76a, Bbln, Psmg2, Bud23, Trmt61a, Cyp27a1, Il11ra1, Mrps2, Baz1a, Shkbp1, Ptgfrn, LOC102552343, Btd, Wdr75, Mcm4, Nampt,
Tp53inp2, U2surp, Pabpc1l2a, Mms22l, Pak1ip1, Pabpc1, St3gal1, Hmmr, Trim37, Aurka, Kpnb1, Psat1, Ca5a, Parp9, Ccna2, Zbtb1, Kynu, Mlh3, Rangap1, Chd9, Arl6ip6, Apobec1, Nxt1, Sbno2, Hdhd2,
As3mt, Utp15, Kmt5a, Nme6, Sash3, Ppp1r7, Cxcl12, Anxa1, Cuedc2, Otud4, Lmnb1, Afg2a, Naa40, Emc6, Cenpn, Stat5b, Acsl5, Cep76, Aldh18a1, Abcb6, Ercc6l, Pla2g6, Ireb2, Them4, Srsf2,
Hrk, Magix, Kiaa0232, Nup43, Csad, Tti1, Usf2, Parp4, Pitrm1, Evc, Gpat4, Cd53, Vim, Aen, Fmo1, Srpra, Nrg1, Ubiad1, Rad51b, Hspbap1, Sectm1b, Acss2, Slc25a23, Slc16a10, Prmt7,
Gnpat, Zfhx3, Tent4a, Ptprk, Setd4, Krt87, Cyp2f4, Lgsn, Dlgap1, Rexo2, Carhsp1, Prss23, Slc16a7, Smpd4, Avpr1a, Drgx, Slc27a5, Nfat5, Eif3b, Gemin8, C1rl, Gart, Serpina6, Tars3, Sec24b,
Ubtf, Tk1, Gramd4, Ugt2b15, Adh1c, Scoc, Slc22a8, Pop4, Crem, Wipi1, Bhmt2, Gm2a, Nfyb, Dars1, Rars1, Comtd1, Lrpprc, Aspm, Plek2, Eif5a, Ccl5, Camk2d, Odf2, Thnsl1, Mcm10,
Pno1, Foxp1, Prlr, Erh, Ca3, Ptcd3, Rpl6, Gabpa, Prps1, Carm1, Pon3, Vwa8, Rad21, 2610008E11Rikl, Srpk1, Polr1b, Rpa2, Fads3, Ppid, Prdx6-ps2, Gnmt, Nudcd3, Pcmtd1, Mrpl50, Ptgr1, Ssrp1,
Nfe2, Dimt1, Jcad, Lysmd2, Ifgga2l1, Mims2, Akap1, Xpot, Hscb, Noc2l, Snx16, Nabp2, Dnlz, Cct7, Ankrd49, Trib3, Il13ra2, Gga2, Gucy1b2, Edil3, Rps2-ps10, U2af1l4, Usp37, Thg1l, Ddx20,
Ltv1, Ing2, L3mbtl2, Pomgnt1, Dnajc15, Nucb2, Sanbr, Bag5, Psmb8, Stard5, Slc13a3, Slc35d2, Hars1, Gldc, Nasp, Rin2, Snrpa, Rbm17, Synj2, Haus6, Rhbdf1, Pgam5, Timeless, Col18a1, H6pd,
Racgap1, Mdn1, Lurap1l, Mgme1, Abcb1a, Rnps1, Ptprj, Nsmf, Mapk1, Prc1, Lyz2, Gbp7, Cdca7, Nphp1, Arhgap11a, Cep68, Xpo5, Ugdh, Tmem41a, Ctf1, Slc6a9, Tamm41, Exosc2, Rrp1, Arrdc4,
Ppp1r26, Tnfrsf12a, Serpinh1, Fstl1, Sorl1, Nup210, Cdc27, Rai14, Syne2, Gne, Pxdn, Plscr1, Bcl7c, Gjb2, Macir, Pop5, Lin54, Rrp7a, Timm13, Mcrip2, Pbrm1, Ttc8, Kpna4, Dmgdh, Tfdp2,
Rnf125, Slc25a37, Cryl1, Nol9, Dhx36, Mcm7, G3bp1, Ramp2, Agxt2, Ltn1, Cchcr1, Rufy3, Tusc3, Hnrnpf, Lin9, Cdkn1c, Ercc6l2, Casp8ap2, Por, Pcgf5, Ppm1g, Mcm3, Farsa, Akt1, Ptprb,
Wee1, Ppat, Bcap29, Sgk1, Pdk2, Cmya5, Rfc5, Ehhadh, Cse1l, Kpna3, Hmgcs2, Polr1a, Paqr7, Cyp4a1, Tmem209, Abca8a, Exosc1, Rbpms2, Colec12, Gpatch4, Pard3, Hykk, Psmc3ip, Aldh1a1, Tinagl1,
Foxn3, MCHM2, Kiaa1191, Aplp2, Apoa5, St8sia1, Atad3a, Eif3m, Tm2d3, Pold2, Ccno, Fdft1, Cfd, Fahd1, Crip1, Abat, Ints2, Chaf1a, Abcc6, Fam120c, Srgn, Rnf20, Zfp36l1, Mgll, Filip1l,
St6gal1, C1h19orf48, Mdm4, Cdv3, Slc38a2, Capg, Pm20d2, Mcm6, Rcan1, Spon2, Srsf1, Slc34a2, Tmem140, Txnip, Pfkfb1, Ripply1, Ppp2r2d, Lect2, Bzw2, Ankrd13c, Tmpo, Noa1, Evi2b, LOC100912167, Tcf19,
Pafah1b3, Kdm5b, Traip, Caprin1, Cers6, Srfbp1, Mospd2, Ccne2, LOC100912602, Cyb561a3, Gnb4, Adgrl4, Wdr46, Hprt1, Prkaa1, Csf2ra, Kifc1, Atp6v0a1, Nmd3, Nup155, Kif20b, Ubap2, Cct3, Katnbl1, Sox4,
Pes1, Mgst2, Mgat4b, Rfwd3, Ddx21, Gle1, Atrn, Iars1, Shq1, Dnph1, Igfbp3, Rprd1a, Asgr1, Hmgcs1, Rrs1, Nop58, LOC102546572, Tbl3, Tomm70, Igfals, Rig1, Spdl1, Gusb, Cited2, Aimp1,
Rbfa, Klf11, GM9833, Dpyd, Nrm, Nop2, Cyp3a2, Ddx56, Prodh2, Itgal, Supv3l1, Ppfibp2, Bysl, Phgdh, Ate1, Erp44, Chchd5, Anapc2, Zfp764l1, Tcn2, Sgpl1, Gadd45a, Neu2, Gss, Klrg1,
Cdk8, St13, Creg1, Mapkapk2, Eif4e2, Pole, Bin1, Lrat, Cimap1b, Fndc4, Fga, Nudt5, Tfap4, Pwwp3a, Sestd1, Ccne1, Hnrnpa3, Cars1, Lims2, Gria3, Dnajc21, Hycc2, Prex1, Rbl1, Cct8,
Pdcl3, Glipr1, Xpnpep3, Eif2s1, Wwc3, Pald1, Ang, Tut1, Kifap3, Utp4, Lrrc45, Myd88, Tek, Cela1, Ghrl, Lmna, Bub3, Fmo4, Zfp568, Anxa3, Foxn2, Pcsk6, Thrsp, Nedd4l, Gstp1,
Srsf10, Pdp1, Usp14, Utp20, Anp32e, Rad54l, Fars2, Ercc6, Mro, Insig1, Awat1, Smc1a, Golph3l, Tubb4b, Stard13, Parn, Ugt2b7, Ndc1, Snrpa1, Ube2h, Zfand2a, Calml4, Sfpq, Exo1, Morc4,
Saxo6, Mex3b, Gpx1, Fxyd1, Crebzf, Hspa14, LOC100910973, Fbxl5, LOC102554630, Nup58, Nrep, LOC100910558, H2az1, Rad23b, Asf1a, Zfyve21, Atad2, Apoa4, Hikeshi, Nsun6, Serpina3n, Dscc1, AMD2, Taf6l, E2f5,
Xpo4, Chchd6, Cyp7a1, Mki67, Uchl3, Esco2, Ncapg2, Phf5a, Micu2, Rangrf, Spring1, Atosa, Nop14, Coq10a, Rab7a, Ccsap, Dtd1, RT1-Db1, Eif2s2, Pip4p2, Mthfd1l, Ncapd3, Siral2, Shmt1, Lgals1,
Timm8a1, Polr3f, Wdr5b, Mmgt2, Ddx27, Naa30, Bgn, Stau2, Rdh11, Gin1, Glud1, Prkcb, Stac3, Tial1, Mtf2, Tfb1m, Lcp1, Fem1c, LOC102557498, Adsl, Cd68, Dock7, Rtel1, Dhps, Akr1c8,
RT1-Da, Zfas1, Krt79, Mix23, Fancb, Cd7, Dus4l, Hspb8, Pfdn4, Mdm2, Nmral1, Wdr89, Apol7a, Abraxas1, Poc5, Haus8, Trub1, Med9, Mis18a, Traf4, Dctpp1, Plpp3, Slbp, Cep85, Naa10,
Adam11, SMS-PS, Aaas, Ncapd2, Brca1, Cdc25a, Slco2a1, Hmox1, Nudcd1, RT1-Ba, Mfsd6, Slc37a4, Sec61a1, Dpagt1, Riox1, Aatf, Xcl1, Timm21, Dnm1l, Sars1, Hsdl2, Zbtb5, Tcf20, Cct4, Tnfrsf11b,
Eif2s3, Tsr1, Akr1c1, Rrp1b, Fcna, Gemin4, Eif3g, Mybl2, Aida, Mtmr7, Eif2b3, Fkbp3, Cldn25, Cstf3, Etfrf1, Ube2q2, Slc30a3, Nono, Gsta3, Atr, DYNLT1A, Pinx1, Pacsin2, Nacc2, Ankrd24,
Slc15a3, Nefl, LOC100910427, Arhgef28, Ipo7, C1qa, Il34, Trim26, Dtx3l, Lepr, Pgrmc1, Ptpn4, Wdr3, Sf3a1, Selenow, Eefsec, Enkd1, Dusp1, Ttk, Csrp1, Rpl18a, Ift74, Aass, Ezh2, Rbm34,
Atoh8, Cct6a, Znhit6, Pgrmc2, Cd5l, Rnaseh2b, Cmss1, Cct2, Rrp15, Naa16, Blm, Rnf168, Anp32b, Lias, Tsen2, Npc2, Znrd2, Scaf11, Epb41l5, Kifc3, Sclt1, Nsd3, Pkdcc, Gatad2a, Bcar3,
Spink1, Gmnn, Txlng, Ccl24, Adamts9, Lig1, Rrp12, Actl6a, Sec14l2, Arf5, Siva1, Cxcl13, Cyp8b1, Dhrs13, Cd82, Naga, Csf1, Abca8, Zfp697, Ctu2, Slc43a2, Sergef, Vars1, Snx11, Thnsl2,
Plcxd2, Lims1, Dtx4, Cd44, Sik2, Anapc1, Aldh5a1, Sult2b1, Nol11, Cnn3, Eif1a, Ier3, Vcf2, Pvr, Rpl12, Plekhb1, Fgl2, Tent4b, Orc1, Cdip1, Thap12, Frk, Ifrd1, Evl, Plpp2,
Col6a3, Bola3, Xdh, Gnb1l, Adarb1, Sidt2, LOC100911946, Pclaf, Polr1d, Adgrf5, Abcc8, Slc45a3, Snx10, Cldn10, Fen1, Sh3bgrl, Cnih4, C1h6orf120, Ift27, Slco1b2, Suox, Acmsd, Tnfaip8l1, Snrpd2, Ahctf1,
Dcaf8, Ap1s3, Cep170, Slc1a2, Slco1a4, Cfap410, LOC102550824, Slc38a3, Lyar, Zfp639, Sulf2, Usp1, Xrcc2, Polr3g, Ncaph, Pdcd4, Usp15, Gask1b, Ift140, Enoph1, Cd276, Ano7, Prkce, Espl1, Mmachc,
Nsdhl, Rfc4, Rprm, Nup205, Fbxo21, Tubgcp3, Pcna, Tnrc6b, Dapk1, Rpl23a, Mrps27, Qtrt1, Zfp280d, Pklr, Atp2b2, Mgst3, Sf3a3, Mpc1, Eaf1, Dhfr, Pcgf6, Lcmt1, Cyp2b3, Dnmt1, St3gal5,
Stbd1, Smtnl2, Slc25a39, Pdia5, Osbpl11, Paqr9, Ect2, Dbr1, Cinp, Abcc4, Rps6ka5, Fggy, Ugp2, Pld1, Hlcs, Hmgn3, Rad18, Ftsj3, Rev3l, Nuf2, Slc22a30, Ubqln4, Donson, Spata7, Smyd2,
Me1, Azin1, Nectin2, Arhgap23, Ptrh2, Pelo, Trmt6, Tmem176b, Pnkd, Lsm3, Tsku, Dact2, Ift54, Rif1, Tacc2, P2rx7, Tubb5, Arhgef19, R3hdm2, Fabp3, Dhx30, Anxa5, Topbp1, Fip1l1, Bcl2l12,
Bbs5, Tbc1d8, Homer2, Lsm8, Ubqln2, Pus1, Hes6, Tbc1d15, Ywhah, Polr1e, Erg, Abcf2, Miga2, Chek2, Farsb, Rassf4, Uhrf1, Sdc2, Osgin2, Klf2, Ddias, Jpt2, Cavin3, Abcc2, Odc1,
Ctps1, Hltf, Gstm7, Bub1, Chtf18, Simc1, Aldh1b1, Pfas, Yipf2, Trmt2a, Il2rg, Rhof, Creld1, LOC102554026, Trmt10b, Dtymk, Ankrd10, Rapgef4, Acss3, Heatr1, Myo1b, EIF3J1, Sdr42e1, Cenpi, Wdr12,
Tbce, Pusl1, Trmt10a, Pnrc1, Nol12, Lsm2, Wdr43, Cdo1, Hdhd3, Nop9, Cxadr, Tmem150c, Pms2, Gins1, Pithd1, Trim27, Gars1, Ddx18, Pus3, Mak16, Arhgef10l, Larp4b, Kcmf1, Dnajc2, Nlk,
Eef1b2, Ube2t, Klhdc7a, Prps2, Spc24, Clip2, Tpr, Vav2, Rnase4, Slc4a7, Ncbp1, Ift81, Xpnpep2, Ralgapa1, Dkc1, Pygl, Ahsa1, Prelp, Cgrrf1, Hacl1, Pgpep1, S100a11, Snrpb, Traf3ip2, Fbxo45,
Cyp20a1, Plaat3, Mrps34, Terf1, Aco2, Chordc1, Dhtkd1, Hao2, Impdh2, Smyd5, Gclc, Prelid3b, Arpp19, Zfp385a, Eef1akmt2, Nr1d2, Adamtsl4, Snx24, Gsta4, Tfb2m, Traf3, Rad51c, Gtf2f2, Hdgf, Klhl23,
Btaf1, Akr7a3, GM13377, Fyb1, Nadsyn1, Slc6a13, Slc25a44, Arhgap9, Ipp, Lgals9, Abtb3, Dpy30, Arfgef2, Ddit4, Bop1, Exosc8, Abce1, Zswim7, Nthl1, LOC102546766, Pdxp, Mdc1, Napsa, Cutc, Spin4,
LOC100909729, Ubac1, Hsp90ab1, Cep41, Xpo1, Bbox1, Hyal3, Dck, Zfp593, Ska3, Nopchap1, Pprc1, Gucy1b1, Amn1, Raph1, Nop56, Inhbc, Prkab1, Zzz3, E2f8, Mreg, Fam89a, Them7, Utp18, Isyna1,
Sesn1, Mcm5, Gpn2, Ttc27, Sh2d4a, Clock, Thoc7, Cep70, Csf1r, Lgals2, Evi5, N4bp2l1, Flot1, Chd7, Sez6, Kif11, Ubr7, Isoc2b, Nup107, Sgf29, Dcun1d2, Tatdn2, Pla2g12a, Zfp280c, Tnfrsf9,
Sowahc, Tcp1, Nars1, Smim1, Ca2, Yars1, Kif18a, Atf3, Eif4e3, Tfrc, Tpm2, Naa15, Nqo1, Chek1, Angel2, Afp, Tex10, Oaf, Gpx3, Ipo5, Mphosph10, Mturn, Tm4sf4, Tma16, S1pr1,
Fancd2, Slc25a51l1, Nsmce3, Timcc, Snrpf, Ube2o, Coro2a, Ablim1, Pcmt1, Inhba, Mkrn1, Nomo1, Mettl5, Mrpl47, Mars1, LOC134484068, Utp6, Trit1, Ipo4, Tkt, Kif21a, H1f0, Col5a2, Uri1, Aldh1l1,
Nip7, Itgae, Lrrfip1, Aarsd1, Il6st, Ctc1, Spice1, Cstf2, Brix1, Tgm2, Atp5if1, C1qbp, Tyms, Slc25a28, Psmd5, Ppia, Polr2m, Sds, Sec63, Mrto4, Mcpt1, Folr2, Tube1, Tmem161b, Ly75,
Ubxn1, Cybb, SCPRO2, Mad2l2, Nme3, Slc17a1, Txn1, Las1l, Phf20, Parp1, Cd74, Tbc1d23, Afg2b, Dph3, Fancl, Akr1b15, Senp2, Depdc1, Adh7, Bclaf3, Nus1, Bmf, Wdr18, Setd7, Zdhhc7,
Gpn1, Elac2, Csnk2a2, Ackr4, Pkmyt1, Lipc, PLAC9A, Tdp1, Hgh1, Alyref, Tacc3, Fcer1g, Bdh2, Gpr108, Zcrb1, Mipol1, Stk35, Haus7, Cyp2d3, Stat2, Apex1, Herpud1, Txnrd1, Eed, Gstt3,
Mios, CGCT, Nrbp2, Med7, Cav2, Dennd1b, Slc48a1, Melk, Nup93, Plk2, Smoc1, Tcf21, Eif4ebp1, Cdca5l1, Slc20a1, Nr1h4, Prodh1, Reps1, Uchl5, Slc35e3, Cyfip2, Map3k20, Tor1b, Polr3e, Wdr74,
Ahnak, Cyp2a2, Alkbh1, Myc, Mrpl38, Adap2, Pds5b, Cebpz, Copg2, Nufip1, Poc1a, Rgs4, Rcan2, Smn1, Aimp2, Kntc1, Retreg1, Cdk1, Popdc2, Gstp3, Dtnb, Cpap, Trmt1, Orai3, Fmr1,
Cdt1, Tdrd3, Slc5a3, Lpar2, Tbcel, Eef1e1, Tet2, Smc5, Rbbp7, Cdk4, Ethe1, Sh3d19, Riok3, Tcta, Slc22a17, Gmps, Clcn5, Hpdl, Jagn1, Psma7, Polr1g, Slc7a11, Gtf2h1, Bcl2l11, Pmm1,
Ppp5c, Ifitm1, Mrps30, Magt1, Zfp958l1, Gnl2, LOC102552369, Hsph1, Ttc36, L2hgdh, Npas2, Slc6a6, Fam110c, Rps24, Dek, Yrdc, Fbxl14, Ei24, Serbp1, Slc25a15, Ccnyl1, Ptprd, Glrx3, Get1, Apmap,
Orc6, Yeats2, Pola1, Faap20, Fbp1, Lhfpl1, Dut, Dhrs7b, Psmb9, Bbs7, IGHM, Gtf3a, Palb2, Tppp, Gemin7, Dgcr8, Mettl13, Rab32, Sdad1, H2ax, Mbd3l1, Pde4b, Nupr1, Maob, Lin7a,
Ggta1, Dhx9, Afm, Yars2, Dlc1, Sqstm1, Slc40a1, Xiap, Tomm22, Nif3l1, Selenbp1, Entpd5, Emp1, Prmt5, Smim24, Neto2, Keap1, Cdc42ep3, Cenpt, Ecpas, Gckr, Pbx3, Ephx2, B4galt5, Pafah1b2,
Nup85, Angptl4, Riox2, Adamts7, Crip2, Polr1f, Tmem109, Tsc22d1, Gtpbp10, Ppwd1, Rtn4, Slc26a1, Serpine2, LOC100912041, Tmem120a, Znhit3, C18h18orf54, Hacd1, Rrm1, Nt5e, Btg1, Timm10b, Kdm7a, Dnajc9, Ptcd1,
Ppm1d, Ipo13, Tagln, Cth, Gdf11, Atosb, Ola1, Shcbp1, Npepl1, Dnajc12, Rell1, Pparg, Zwilch, Fbxo30, Abhd2, Acot4, Mcee, Ctsl, Lyrm2, Dap, Rpf2, Sod3, Rusc2, Ift57, Abcb9,
Pltp, Dsn1, Chpt1, Sass6, Nsmce4a, Akr1c3, St6galnac3, LOC684841, Pacrgl, Tent5a, C5ar1, Wasf1, C1S1, Zmiz2, Eef1d, Gclm, Dhcr7, Usp39, Pdzrn3, Myo1d, Slc22a12, Hsd17b10, Apln, Alas1, Afg3l2,
Fmo3, Rb1, Mbtps2, Irak1bp1, Mybbp1a, Rarb, Utp25, Otub2, Taf5, Zfp703, Dclre1b, Pole2, Gch1, Sdhaf3, Scrn1, Sorbs1, Sh3bgrl3, Coro6, Mat2a, Steap3, Hacd3, Gmfb, Krr1, Rad50, Ddx46,
Cep57l1, Cmtm6, Klf4, Prkcz, Slc66a3, Slc16a6, Cab39l, Nucleolin, Itga1, Cdk2, U2af1, Myo5b, Bcl6b, Eif2a, Desi2, Med21, Thop1, Fbxo5, Coa5, C5h1orf174, Jam2, Reep6, Cblc, Mybl1, Ehbp1,
Mboat1, Hoga1, Nudt9, Slc1a4, Ypel3, Coq8a, Dctd, Ska1, Msl3, Paxip1, Acp3, Xtbd1, Efna1, Il10rb, Nsun5, Pcyox1, Recql5, Cxhxorf38, C5h1orf210, St8sia3, Mbnl1, Pmf1, Dixdc1, Zpr1, Tcf7l1,
Suv39h2, Ccdc34, Stip1, Eif3d, Gpx2, Dab1, Fads1, Gas5, Rfc2, Fam72a, Asf1b, Rcc2, Gpatch11, LOC501038, Abhd1, Ppcs, Gins4, Mdp1, Cep250, Sec61b, Arhgdib, Bnip3, Acd, Lyrm9, Orc5,
Ddx49, Plvap, Mettl2a, Ipo11, Gpld1, Eif1ax, Tmx3, Thumpd3, Sae1, Pop7, Fam216a, Srd5a1, Marcks, Nol8, Pfkp, Gnl3, Txnrd3, Ppp2r1b, Ruvbl2, Cds2, Rnf227, Gar1, Rbm19, Sox7, Ccl6,
Acyp1, Cenpu, Riok2, Mrpl4, Id4, Cacna1f, Mest, Elovl5, Ppp2r5a, Sult1c3, Nek6, Kat2a, Nelfe, Txlna, Arhgef37, Greb1l, Leo1, C2cd2l, Gulo, Slc7a1, Josd1, Zdhhc2, Slco1a1, Edem1, Cbx5,
Mcm8, Vrk1, Epn2, Nup35, Col1a1, Cep152, Pa2g4, Slc17a3, Rab38, Pbk, Loxl2, Rap2c, Arhgap6, Plk4, Hspb6, Cpox, Brca2, Maf1, Gnb5, Ugt2b1, Eif4ebp3, Igtp, Etaa1, Kif18b, Slco1a6,
Hpf1, Srsf4, Eepd1, Btg3, S100a9, Atp11c, Nap1l1, Tmem147, Abitram, Prpf4, Asns, Grwd1, C4bpb, Srsf6, BCL2A1A, Uba2, Rt1-ec2, Htatip2, Pamr1, Trmt10c, Nox4, Bco1, Cetn2, Aqp8, Msh2,
Fgf21, Glcci1, Zbtb35, Tnpo1, C5h1orf50, Slc28a2, Zwint, Ptpro, Poteml2, Htra1, Kctd5, Enc1, Fgfr2, Gps1, Gale, Epb41, Cxxc5, Tgfa, Tgs1, Fam110a, Nup54, Agtr1a, Cdc45, Tfam, Taf4b,
GM50478, Rfc3, Cyp51, Umps, Corin, Nop16, Ddx1, Psip1, Cpsf6, Ncaph2, Dstl1, Itgb2, Cacybp, Slc3a2, Rmp24, Rnf181, Lcmt2, Pbxip1, Ppard, Odf2l, Ago2, LOC102550606, Lrp6, Mettl14, Ccng2,
Fkbp1a, Hnrnpr, Tmem259, Trim28, B4galnt1, Dab2, Rgs12, Gtpbp4, Smchd1, Crot, Aldoa, Maff, Adpgk, Tmem127, Glyctk, Fech, Mmd, Slc22a7, Snx25, Dcp2, Prim1, Tuba4a, Klhdc2, Atad5, Ifit2,
Ldhd, Ninj1, Senp1, Srxn1, Exosc5, Ell2, Abhd10, Rab2b, Bcs1l, C8h11orf71, Nup133, Nup62, Col1a2, Cd83, Kmt2e, Tasp1, Lsm10, Cep57, Oxnad1, Nt5c3b, Psph, Psmd6, Metap1d, Cyp17a1, Pm20d1,
Insig2, Dhx58, Coro1a, Agpat5, Arap2, Mtap, Smc2, Eif3c, Fads2, C2h4orf46, Gemin6, Aunip
